Organism: Homo sapiens
Source: Enrichr library LINCS L1000 Chem Pert
Set type: genes differentially expressed after treatment with a drug or compound
Resource: https://clue.io/

Up-regulated or higher (74):
- JPT2 (Jupiter microtubule associated homolog 2)
- RNF34 (ring finger protein 34)
- NALF1 (NALCN channel auxiliary factor 1)
- ERLIN1 (ER lipid raft associated 1)
- SYNGR3 (synaptogyrin 3)
- HNF4G (hepatocyte nuclear factor 4 gamma)
- CEP76 (centrosomal protein 76)
- KLHL21 (kelch like family member 21)
- NREP (neuronal regeneration related protein)
- NPHP4 (nephrocystin 4)
- BSPRY (B-box and SPRY domain containing)
- PMM2 (phosphomannomutase 2)
- HDC (histidine decarboxylase)
- PAX4 (paired box 4)
- KAT7 (lysine acetyltransferase 7)
- ABCA1 (ATP binding cassette subfamily A member 1)
- POLD4 (DNA polymerase delta 4, accessory subunit)
- NOC2L (NOC2 like nucleolar associated transcriptional repressor)
- TBC1D1 (TBC1 domain family member 1)
- KHDRBS3 (KH RNA binding domain containing, signal transduction associated 3)
- ENSA (endosulfine alpha)
- PHGDH (phosphoglycerate dehydrogenase)
- CDHR1 (cadherin related family member 1)
- LYRM1 (LYR motif containing 1)
- CDC40 (cell division cycle 40)
- APOE (apolipoprotein E)
- ALDOB (aldolase, fructose-bisphosphate B)
- B3GALT1 (beta-1,3-galactosyltransferase 1)
- CEP72 (centrosomal protein 72)
- NUSAP1 (nucleolar and spindle associated protein 1)
- CYTH1 (cytohesin 1)
- CLU (clusterin)
- MPC2 (mitochondrial pyruvate carrier 2)
- MELK (maternal embryonic leucine zipper kinase)
- ASRGL1 (asparaginase and isoaspartyl peptidase 1)
- FOXC2 (forkhead box C2)
- FAM149B1 (family with sequence similarity 149 member B1)
- ZNF586 (zinc finger protein 586)
- IL17RC (interleukin 17 receptor C)
- EP300 (EP300 lysine acetyltransferase)
- INVS (inversin)
- KCNK5 (potassium two pore domain channel subfamily K member 5)
- CD81 (CD81 molecule)
- ADH5 (alcohol dehydrogenase 5 (class III), chi polypeptide)
- TDP2 (tyrosyl-DNA phosphodiesterase 2)
- CEP68 (centrosomal protein 68)
- SH3BP5 (SH3 domain binding protein 5)
- PRY (PTPN13 like Y-linked)
- AASS (aminoadipate-semialdehyde synthase)
- METTL4 (methyltransferase 4, N6-adenosine)
- CCR9 (C-C motif chemokine receptor 9)
- ADCY2 (adenylate cyclase 2)
- CMAS (cytidine monophosphate N-acetylneuraminic acid synthetase)
- DDX18 (DEAD-box helicase 18)
- C11ORF48
- ACTG1 (actin gamma 1)
- ICAM3 (intercellular adhesion molecule 3)
- RPAP1 (RNA polymerase II associated protein 1)
- AMZ2 (archaelysin family metallopeptidase 2)
- IGHM (immunoglobulin heavy constant mu)
- MIA2 (MIA SH3 domain ER export factor 2)
- SLC27A3 (solute carrier family 27 member 3)
- ABAT (4-aminobutyrate aminotransferase)
- HSPH1 (heat shock protein family H (Hsp110) member 1)
- HSP90B1 (heat shock protein 90 beta family member 1)
- KIAA0319 (KIAA0319)
- ERGIC3 (ERGIC and golgi 3)
- TADA3 (transcriptional adaptor 3)
- PTK2B (protein tyrosine kinase 2 beta)
- C6orf62 (chromosome 6 open reading frame 62)
- DLEC1 (DLEC1 cilia and flagella associated protein)
- DICER1 (dicer 1, ribonuclease III)
- XPNPEP2 (X-prolyl aminopeptidase 2)
- DTL (denticleless E3 ubiquitin protein ligase adapter)

Down-regulated or lower (40):
- OTUB1 (OTU deubiquitinase, ubiquitin aldehyde binding 1)
- SPAG7 (sperm associated antigen 7)
- CDC42BPA (CDC42 binding protein kinase alpha)
- TMCO1 (transmembrane and coiled-coil domains 1)
- EGFR (epidermal growth factor receptor)
- RECK (reversion inducing cysteine rich protein with kazal motifs)
- BHMT2 (betaine--homocysteine S-methyltransferase 2)
- BTBD7 (BTB domain containing 7)
- AQP1 (aquaporin 1 (Colton blood group))
- RTN2 (reticulon 2)
- GFPT1 (glutamine--fructose-6-phosphate transaminase 1)
- NOS3 (nitric oxide synthase 3)
- CRYZ (crystallin zeta)
- DDX3X (DEAD-box helicase 3 X-linked)
- FGA (fibrinogen alpha chain)
- AURKA (aurora kinase A)
- AAK1 (AP2 associated kinase 1)
- ALDOA (aldolase, fructose-bisphosphate A)
- CALM1 (calmodulin 1)
- MAPKAPK2 (MAPK activated protein kinase 2)
- ATP2A3 (ATPase sarcoplasmic/endoplasmic reticulum Ca2+ transporting 3)
- CLN3 (CLN3 lysosomal/endosomal transmembrane protein, battenin)
- ASMT (acetylserotonin O-methyltransferase)
- DNAJB1 (DnaJ heat shock protein family (Hsp40) member B1)
- CLN5 (CLN5 lysosomal BMP synthase)
- COPS8 (COP9 signalosome subunit 8)
- NRCAM (neuronal cell adhesion molecule)
- NUS1P3 (NUS1 pseudogene 3)
- MTCL1 (microtubule crosslinking factor 1)
- ARHGEF2 (Rho/Rac guanine nucleotide exchange factor 2)
- CLEC1B (C-type lectin domain family 1 member B)
- ARID3B (AT-rich interaction domain 3B)
- SKIC2 (SKI2 subunit of superkiller complex)
- PLEKHH3 (pleckstrin homology, MyTH4 and FERM domain containing H3)
- MAPKBP1 (mitogen-activated protein kinase binding protein 1)
- ALDH7A1 (aldehyde dehydrogenase 7 family member A1)
- ITFG1 (integrin alpha FG-GAP repeat containing 1)
- ANK2 (ankyrin 2)
- PPP2R5B (protein phosphatase 2 regulatory subunit B'beta)
- ADAMTS7 (ADAM metallopeptidase with thrombospondin type 1 motif 7)

Set: CPC020 HT29 6H-BRD-A83124583-10.0
